Set: Tubulin inhibitor 6_NCI-H1573
Species: Homo sapiens
Database: Harmonizome dataset Tahoe Therapeutics Tahoe 100M Perturbation Atlas
Description: Tubulin inhibitor 6 perturbation in NCI-H1573 cell line (Tahoe Therapeutics)
Set type: drug perturbation
Association: gene-drug perturbation associations by differential expression of gene following drug perturbation
Measurement: gene expression by RNA-seq

Increased expression (100):
EGFR GAPDH CXCL8 SLTM ARIH1 PHLDA1 SEMA3C ELL2 LMO7 MCL1 LAMC2 DSCAM HSP90B1 ERO1A FAM13A SPAG9 ARRDC3 PABPC1 STC1 CEMIP ENO1 PITPNC1 NFKB1 GPRC5A LDHA
AGO2 PCBP2 SOD2 CES1 LOC112694756 DOCK5 MYO1E HIVEP2 P4HA1 GOLGB1 KCNMA1 ETS1 STAT1 NSUN6 GRAMD1B SMAD3 EIF4A2 SAMD4A EIF2AK2 TRIP12 SLC9D1 ANKRD12 JMJD1C ACTG1 CANX
TNFAIP8 FZR1 SEC31A NR3C1 P4HB PYGL FOS UBC GRB10 LRBA EXT1 MSN RNF213 ITGA2 ERRFI1 EGR1 CUL4A HOMER1 HDLBP ZNF638 HSPA8 EYA2 RABGEF1 SDC4 TPM3
NFKBIA BZW1 BLZF1 ADAR KDM2A USP34 DNAJC3 ANO6 CDCP1 BIRC3 DSPP MYH9 UBA6 ZC3H11A FRY NDRG1 PPP6R3 BNIP3L KIAA1217 HSP90AB1 PAPOLA SLC35F5 COPA TES CYFIP1

Decreased expression (100):
TPT1 PTPRM TMSB10 RPL37A RPL35A RPS3 RPS12 RPS25 RPS27A PDE4D S100P RPS24 CAV1 FTL MT2A H1-0 RPS29 RPLP1 RPS8 RPS23 THSD4 RPLP2 RPL34 RIMS2 S100A10
CSTB OSMR PTMA RPL38 RPS13 WSB1 RPS17 RPL9 RPS19 RPL12 SLC7A11 VCL RPS21 RPL26 AKR1C1 RPL11 CCND1 GNAS SCD UGDH BRWD1 RPL36A GM2A S100A11 UQCRB
HNRNPH1 RPL36 S100A9 MYL12A MGAT4C CEACAM5 MAML3 RPS27 IGFBP5 RAB27B RPL31 SCEL HMGA1 CUX1 DENND5B NHS RPL28 RPL13A NTN4 TAS2R14 SDC1 MGST1 COX4I1 RPL37 RPS16
KRT7 CST3 AP1S3 SLC25A5 RPS6 IFI6 ATP5MG NF1 PERP RPS14 SEC61G RPL10A PRH1 UPP1 NDE1 TCF25 TMBIM1 TNS3 EIF2S2 EIF5B OCIAD2 MCU AHNAK2 FUT8 RPL30
